# CPC001 VCAP 6H-t 98475-10.0

Organism: Homo sapiens
Source: Enrichr library LINCS L1000 Chem Pert
Set type: genes differentially expressed after treatment with a drug or compound
Resource: https://clue.io/

Up-regulated or higher (25):
- ABL1 (ABL proto-oncogene 1, non-receptor tyrosine kinase)
- ADH5 (alcohol dehydrogenase 5 (class III), chi polypeptide)
- APOE (apolipoprotein E)
- ARHGAP28 (Rho GTPase activating protein 28)
- ATP9A (ATPase phospholipid transporting 9A)
- BATF (basic leucine zipper ATF-like transcription factor)
- CA12 (carbonic anhydrase 12)
- CACYBP (calcyclin binding protein)
- CBFA2T2 (CBFA2/RUNX1 partner transcriptional co-repressor 2)
- CDC20 (cell division cycle 20)
- CDHR1 (cadherin related family member 1)
- CFAP45 (cilia and flagella associated protein 45)
- CHRDL1 (chordin like 1)
- CLCN7 (Cl-/H+ antiporter 7)
- CLPX (caseinolytic mitochondrial matrix peptidase chaperone subunit X)
- DNAJC9 (DnaJ heat shock protein family (Hsp40) member C9)
- DSG2 (desmoglein 2)
- GNB5 (G protein subunit beta 5)
- KRIT1 (KRIT1 ankyrin repeat containing)
- LOXL1 (lysyl oxidase like 1)
- MSH6 (mutS homolog 6)
- MVB12B (multivesicular body subunit 12B)
- NAXD (NAD(P)HX dehydratase)
- NOTCH1 (notch receptor 1)
- TAX1BP1 (Tax1 binding protein 1)

Down-regulated or lower (3):
NR0B1, PSMG1, CTTN
